GPR82
Homo sapiens, Harmonizome dataset LINCS L1000 CMAP CRISPR Knockout Consensus Signatures

G protein-coupled receptor 82 (NCBI Entrez Gene Database, 27197)

Link: https://ncbi.nlm.nih.gov/gene/27197
Set type: gene perturbation
Association: gene-gene associations by differential expression of gene A following perturbation of gene B
Measurement: gene expression by L1000 assay

Increased expression (249):
S100A8, S100A9, LTF, PAN2, SSBP2, CHI3L1, SELL, CA2, HBD, RARRES1, MNDA, CSTA, SRC, SRGN, MMP12, NEBL, S100A12, PCDH9, ANXA1, KRT5, CXCL12, BEX1, LGALS13, CEP15, ATP6V1D,
CSGALNACT1, SNCA, ADM, MAL, PTPRN2, CEACAM5, TEX10, IVNS1ABP, HBB, PLBD1, SLC5A6, DDX11, TNC, LXN, MMP9, GJA1, RGCC, SLC4A1, BBOX1, GATM, NME4, NRN1, BHLHE41, AHSP, NTRK2,
PI3, TRIM29, LCN2, SPARC, MRPL40, CD52, XIC, TARP, PGD, LYZ, TCF7, PRIM1, CDCA4, KRT6B, AKT3, RGS1, WNT5A, SCD5, NTS, IDH2, SMAGP, FAM171A1, XPO7, LY75, CEACAM6,
MSMB, OPHN1, FGF13, CTNNAL1, SYT1, RNASE6, ITGAE, GABRP, SDC2, ALCAM, UCHL1, FCN1, GRB7, CD59, BAMBI, BASP1, CD200, SLC22A4, SPRR3, STOM, BCL2A1, SMC2, CKS2, CCP110, CDC42,
DCK, CHIT1, FGR, DEFA4, SLC4A4, ID4, DAXX, FZD6, OLFM4, CCNA2, CTSS, RCN2, FABP5, AQP1, IFRD2, MME, HMBS, CDC42EP3, MMP8, RPL26L1, NMRK1, CSRP2, BPI, CMPK1, RAD23B,
MYCL, PKIA, RCAN1, GALNT12, HEY1, CEACAM8, CRYBG1, ALDH3A1, SET, SFRP1, AOPEP, CLEC4A, POLE2, S100P, FHL1, CDH6, RNF167, ATP10B, SSBP1, NUP37, DRC9, RGS4, PDE4B, CCNB1IP1, METAP2,
MMP7, CAMP, PF4, LST1, HCRT, FLRT3, GREM1, SPINK5, ADRA2A, UQCRC2, CCL22, MLF1, ASPM, NEMP1, MBOAT2, ALAS2, ANXA2P2, ANGPT1, NGRN, RPA3, PDIA3, CTSG, CCNC, SLC25A37, ADIRF,
FCGR3B, NUSAP1, CD3D, ACP5, ACLY, PLEK, TSPAN31, GGH, TXN, JADE1, HSBP1, HLA-DOB, SLIRP, CRELD2, DPEP1, KIF20A, TALDO1, LPAR6, ERAP2, GPM6A, SLC16A4, TMPRSS11D, C5AR1, SOX11, KCNJ2,
COPS4, CYP1B1, GLIPR1, HLA-DMB, SOX9, LEF1, FPR1, PCYOX1L, MAB21L2, RLIG1, B3GNT2, EPB42, EXOC5, ERP44, CENPE, AMD1, ACP3, MRPL42, STMN2, IKBKE, KRT13, KRT6A, RSL24D1, SERPINA1, FAR2,
IL15, DPH5, ARPC3, CRABP2, H2AZ2, CD38, PFDN5, MSMO1, RAB23, RSL1D1, MDFIC, RBMX, CD53, POLE3, EFNB3, ITGA4, MUC5AC, TFPI2, HPF1, MPO, LZTFL1, UBE2E1, IARS1, HMGA1

Decreased expression (248):
RPS4Y1, ASPN, EIF1AY, FBXO11, IGFBP1, AMIGO2, LPCAT1, EPHX1, GNA11, HSPA1A, CCL20, SNX7, KDM5D, AMDHD2, COMP, LRRC15, DSP, DDAH1, CTH, SPRED2, IL32, COL11A1, MBL2, SLIT2, DHRS2,
PAEP, TIMP3, RBPMS, MFAP5, DDX3Y, SLC19A2, MMP2, APOD, CCN3, ENPP1, CPM, CRISPLD2, IGF2BP3, WT1, IL1R1, COL4A5, SLC39A14, TRIO, CKM, WASL, SFRP4, NIT1, C4BPB, MFAP2, OSBPL10,
FXYD6, PMP22, LGR4, TPSAB1, ASS1, SQSTM1, TAX1BP3, ANO1, PLAAT3, SKIC2, NOTCH2NLA, APOB, CTSA, TSPAN4, LAPTM4B, LPP, MLPH, LGALS3BP, FGFR1, THBS4, STAT3, CADM1, ZNF91, NAT1, CHKB,
CILP, ISG15, COQ8A, MICAL2, SULT2A1, NFE2L1, AEBP1, MXRA5, STK39, TMCC1, GAS6, BIK, RNASE1, ANKRD11, SCUBE2, ELN, SDC4, TNFRSF1A, PDGFD, HOXB6, NRCAM, MGLL, TNNC1, OLFML2B, CDIPT,
SPATA20, IFI6, NDRG1, RTL8C, COL6A2, COL15A1, TNNC2, BMP2, DPT, IGF2R, HSD17B2, IL6R, RAMP1, MYO6, MTCL1, HSPA2, RRAGA, PIEZO2, USP9Y, ANXA9, SLC20A1, MYL2, CYP17A1, KLHL41, POLR2D,
DNAJB2, MYBPC2, CRP, SST, MBNL3, UGT2A3, AZGP1, ERBB3, NUAK1, FGG, GATA6, GLA, ACKR3, RBPJ, RABGAP1L, IRS1, TENT5A, NBL1, FAM50A, MOCOS, CHD4, APOC3, ISLR, WWC3, TNS3,
FTH1, NBPF10, SERPING1, LAMB3, CD37, MVP, MTUS1, BRD4, PDPK1, ANKRD12, MTRR, BTBD3, AIM2, PDE2A, BTG2, YBX3, PDGFRL, OSR2, KLF6, KLC1, CRYBG3, INPP4B, STK25, RHOB, ENAH,
TAGLN, PON3, AKAP13, CHIC2, TLN1, PSD4, BCHE, ACSL4, TTC39A, ZBTB35, CBARP, RNF38, AKR1C2, C9, ABCC2, HOMER3, SLC38A1, ZCCHC2, NOTCH2, CDA, MT1X, INHBE, SLC2A6, CD9, BARX1,
TBL1X, GCG, TPI1, NPC1, CYB5R3, SCGB2A1, PHACTR2, HAL, PTTG1IP, HYOU1, MYC, EPCAM, ST3GAL1, TUFT1, C11orf24, EVI5, FIP1L1, ARL14, PROCR, LGALS8, WASHC5, BHMT2, ADSL, COPG1, HDAC9,
USP36, ACTN4, CREB1, FBXO2, ADCY9, SPINK1, AHCYL1, PDLIM5, NCOR2, EEF1A2, PPFIA1, PEG10, EPYC, PHLDA2, FAM114A1, H1-2, DEPTOR, AHSG, MLXIP, KLF11, MB, NXF3, CLTA
